Gene set: GSE119978,GSE180930 6 V 7 CISPLATIN HUMAN
Species: Homo sapiens
Database: Enrichr library RummaGEO DrugPerturbations 2025
Study: GSE119978, GSE180930
Set type: genes differentially expressed after treatment with a drug or compound
Resource: https://rummageo.com/

Up-regulated or higher (1597):
A1CF, AAGAB, AASDHPPT, ABCB1, ABCB6, ABCC5, ABCD3, ABCE1, ABCF1, ABCF2, ABHD15, ACBD3, ACBD5, ACD, ACIN1, ACLY, ACO1, ACOT1, ACOT9, ACOX1, ACSL3, ACTG1, ACTN1, ACTN4, ACTR10,
ACTR1A, ACTR2, ACTR5, ACTR6, ACTR8, ADAMTS9, ADAR, ADD1, ADD3, ADH5, ADRM1, AFAP1L1, AFDN, AFG2B, AFG3L2, AHCYL1, AHCYL2, AHNAK2, AHR, AIFM1, AIFM2, AKAP1, AKAP11, AKAP12, AKAP13,
AKAP8, AKAP8L, AKR1B10, AKR1C1, AKR1C2, ALAS1, ALDH16A1, ALDH1A1, ALDH1A3, ALDH1B1, ALDH1L2, ALDH2, ALDH3A1, ALDH7A1, ALDH9A1, ALG6, ALS2CL, AMACR, AMOTL1, AMOTL2, ANAPC7, ANGEL1, ANK1, ANKFY1, ANKLE2,
ANKRA2, ANKRD1, ANKRD30A, ANKRD52, ANKS4B, ANXA1, ANXA11, ANXA13, ANXA2, ANXA4, ANXA6, ANXA7, AP1B1, AP1G1, AP2A1, AP2A2, AP2B1, AP3D1, AP4B1, APAF1, APBB1, APBB1IP, APEH, APEX2, APH1B,
API5, APLP1, APLP2, APOBEC3B, APOBEC3C, APOH, APOL2, APP, AQR, ARCN1, ARHGAP29, ARHGEF1, ARHGEF40, ARID1A, ARSL, ASAP3, ASL, ASNS, ASPHD1, ATAD1, ATAD3C, ATF3, ATG4B, ATIC, ATL1,
ATL3, ATP1A4, ATP1B3, ATP2A2, ATP5F1B, ATP6AP2, ATP6V1A, ATP6V1B2, ATP6V1C2, ATP6V1H, ATRIP, AXL, BAG3, BAIAP2L1, BAZ2A, BBC3, BBS2, BBS4, BCAM, BCAP31, BCAR1, BCAS1, BCL11B, BCL9L, BCLAF1,
BCORL1, BDKRB2, BLOC1S5, BMP1, BMPR1B, BMS1, BRD1, BRD8, BSG, BTBD10, BTBD9, BTG2, BUB1, C1D, C1orf116, C1QBP, C1R, C6orf89, CADM1, CALCOCO1, CALCOCO2, CALD1, CALR, CAMK2G, CAND1,
CANX, CAP1, CAPN12, CAPN2, CAPN7, CAPRIN1, CARD6, CARMIL2, CAVIN1, CAVIN2, CBLL1, CBR1, CBX8, CCAR2, CCDC107, CCDC134, CCDC174, CCDC184, CCDC47, CCDC77, CCDC9, CCNB1, CCNG1, CCNK, CCPG1,
CCT2, CCT3, CCT4, CCT5, CCT6A, CCT7, CCT8, CD274, CD2BP2, CD40, CD44, CD63, CD81, CDAN1, CDC23, CDC40, CDC42, CDC42BPG, CDC5L, CDC6, CDHR2, CDIP1, CDK11A, CDK11B, CDK12,
CDPF1, CDT1, CEACAM1, CEACAM5, CEBPZ, CELF1, CEP164, CEP170B, CEP72, CEP76, CERS6, CFH, CFHR1, CFI, CGN, CGREF1, CHAF1A, CHD3, CHD4, CHD7, CHD8, CHGA, CHGB, CHRNE, CIAPIN1,
CIC, CIMIP2A, CKAP4, CLCC1, CLINT1, CLK3, CLPTM1, CLPX, CLSTN1, CLU, CLUH, CMBL, CMTR1, CNDP2, CNNM2, CNNM3, CNNM4, CNOT3, CNOT6L, COASY, COCH, COG2, COIL, COL4A4, COL5A2,
COL6A1, COLEC12, COPA, COPB1, COPB2, COPS3, COPS6, COQ6, COQ8A, CORO1B, CORO1C, COX15, CP, CPNE3, CPSF2, CPSF3, CPSF6, CPT2, CREBBP, CRISPLD1, CRNKL1, CROT, CRTAC1, CRYBG2, CSDE1,
CSE1L, CSNK2A2, CSTF1, CSTF2, CSTF2T, CSTF3, CSTPP1, CTC1, CTNNA1, CTNNB1, CTNNBL1, CTNND1, CTPS1, CTR9, CTSH, CTSV, CTU1, CUL1, CUL4A, CXCL14, CXXC5, CYFIP1, CYFIP2, CYP1B1, CYP2S1,
CYP4F11, CYP51A1, CZIB, DAB2, DALRD3, DAND5, DARS1, DARS2, DAW1, DBNL, DBR1, DCAF13, DCAF5, DCTN1, DCTN2, DDIT3, DDOST, DDRGK1, DDX1, DDX18, DDX19A, DDX20, DDX23, DDX24, DDX27,
DDX28, DDX3X, DDX41, DDX42, DDX49, DDX5, DDX51, DDX52, DDX54, DDX56, DENND2D, DEPDC7, DERL1, DGKA, DHRS7, DHX29, DHX30, DHX34, DHX36, DHX37, DHX38, DHX57, DHX8, DHX9, DIAPH1,
DIS3, DKK1, DLAT, DLEC1, DLST, DMAP1, DNAI3, DNAJA1, DNAJA2, DNAJB1, DNAJC17, DNAJC5, DNAJC7, DNASE1, DNPEP, DPAGT1, DPF2, DPP9, DPYSL4, DSC3, DSG2, DSPP, DSTYK, DTX3L, DTX4,
DUS4L-BCAP29, DUSP6, DUSP8, DYNC1I2, DYNC1LI1, DYNLT4, DYRK1B, DYRK3, E2F7, EARS2, ECD, ECH1, ECHS1, EDC4, EEF1A1, EEF2, EEF2KMT, EFNB1, EFTUD2, EHD1, EHD2, EHD3, EHD4, EI24, EIF1AD,
EIF2AK2, EIF2AK4, EIF2B2, EIF2B4, EIF2B5, EIF2S3, EIF3A, EIF3B, EIF3C, EIF3CL, EIF3D, EIF4A1, EIF4A3, EIF4B, EIF4G1, ELAC2, ELF3, ELOA, ELP3, EMC1, EMILIN3, ENGASE, ENO1, ENPP4, EOMES,
EPB41L1, EPHX2, EPM2AIP1, EPN3, EPS8, EPS8L2, EPS8L3, ERBB2, ERBB3, ERC2, ERCC2, ERCC5, ERMP1, ESCO2, ESPN, ESYT1, ESYT2, EVPL, EWSR1, EXOC1, EXOC3, EXOSC10, EXOSC9, EZR, F11R,
F5, F7, FADS2, FAF2, FAH, FAHD2A, FAM111A, FAM234B, FAM43B, FAM50A, FANCI, FASN, FASTKD5, FBXL18, FBXL3, FBXO11, FBXO2, FBXO21, FBXO22, FBXO3, FBXO38, FCHO2, FCHSD1, FDFT1, FDXR,
FEN1, FERMT1, FGA, FGB, FGF23, FGG, FHIP2B, FIP1L1, FKBP4, FLII, FLNA, FLVCR2, FLYWCH1, FN1, FOXP1, FOXP3, FRMD8, FTSJ3, FUBP1, FUCA1, FUZ, FXR1, FZD7, G3BP1, G3BP2,
GADD45A, GAPDH, GART, GATA6, GBP1, GBP2, GCC1, GCDH, GDI2, GEMIN4, GEMIN5, GFM1, GFPT1, GGCX, GGH, GGNBP2, GIT2, GJB1, GLB1, GLDC, GLE1, GLG1, GLMN, GLOD4, GLYAT,
GLYR1, GMIP, GMPR2, GMPS, GNL2, GNPDA1, GNS, GOLGA2, GOLT1A, GOT2, GPAM, GPATCH1, GPATCH4, GPD1, GPKOW, GPRC5A, GREM1, GRID1, GRIPAP1, GRSF1, GRWD1, GSE1, GSN, GSPT1, GSPT2,
GTF2B, GTF2F1, GTF2H2C, GTF2I, GTF3C1, GTF3C2, GTF3C3, GTPBP4, GVQW3, GZF1, H4C15, HACD3, HADHA, HADHB, HARS1, HAUS5, HBP1, HCFC1, HCFC2, HDAC1, HDAC2, HDGFL2, HDLBP, HEATR3, HEATR6,
HELZ2, HEPACAM, HEPH, HEXA, HEXB, HEXIM1, HEY2, HIBCH, HIPK1, HIRIP3, HKDC1, HLA-A, HLA-B, HLA-C, HLA-E, HMG20A, HMGCR, HMGCS1, HNRNPF, HNRNPH2, HNRNPK, HNRNPL, HNRNPM, HNRNPR, HNRNPU,
HNRNPUL1, HNRNPUL2, HOMER2, HOXC4, HOXC8, HP1BP3, HPS3, HPS5, HR, HS1BP3, HSD17B4, HSDL2, HSP90AA1, HSP90AB1, HSP90B1, HSPA1B, HSPA2, HSPA4L, HSPA8, HSPA9, HSPD1, HSPH1, HTATSF1, ICA1, IDH1,
IDH2, IDH3A, IER5, IFI16, IFIT1, IFT56, IGF2BP1, IGFLR1, IKBIP, IKBKB, IL17RA, IL18BP, ILF2, ILF3, IMMT, IMPDH2, INCENP, INF2, INKA2, INPPL1, INSL4, INTS13, IPO4, IPO5, IPO7,
IPO9, IREB2, IRF1, IRGQ, IRS2, IST1, ITGA6, ITGA7, IWS1, JAG1, JAG2, JUP, KANK2, KARS1, KAT14, KAT2A, KCNJ3, KCNN4, KCTD9, KDM1A, KDM2A, KDM3A, KDM4A, KDM5A, KDM5B,
KDM5C, KDM6B, KHDRBS1, KHK, KHSRP, KIAA0825, KIF1C, KIF20A, KIF23, KIF2C, KIF3A, KIF7, KIFBP, KLF5, KLHDC7A, KLHL9, KMT2B, KNOP1, KPNA1, KPNA2, KPNA4, KPNA6, KRI1, KRT18, KRT19,
KRT222, KRT4, KRT8, KRTAP5-4, LACC1, LACTB, LAMB1, LAMC1, LAMP1, LAP3, LARP1, LARP4, LAS1L, LDHB, LDHD, LDLR, LENG1, LEO1, LETM1, LHX8, LILRA5, LIN9, LLGL1, LMAN1, LMAN2,
LMNA, LMO7, LPAR4, LRIG1, LRIG3, LRP10, LRPAP1, LRPPRC, LRRC19, LRRC37A3, LRRC40, LRRC41, LRRC47, LSG1, LTA4H, LTBP3, LTN1, LUC7L2, LUZP1, LZTS3, MADD, MAFF, MAGEA3, MAGEA6, MAGED2,
MAGED4B, MANBA, MAOA, MAP7D2, MARK2, MARVELD2, MAT2A, MATR3, MAVS, MCCC2, MCM10, MCM3AP, MCM4, MCM7, MDH1, MDH2, MDM2, MED14, MED16, MED24, METTL13, METTL14, MFAP1, MFN2, MGME1,
MICALL1, MIDN, MIMS2, MISP, MKLN1, MKNK2, MKRN1, MLLT3, MLYCD, MNMIP1, MOCS1, MOGAT1, MORF4L1, MPHOSPH10, MPHOSPH8, MRM3, MRNIP, MRPL10, MRPL19, MRPL30, MRPL44, MRPS31, MRPS5, MSN, MTCL2,
MTHFD1, MXD4, MYADM, MYBBP1A, MYO15A, MYO15B, MYO1A, MYO1B, MYO1E, MYO3B, MYO6, MYORG, NAA35, NAB2, NADSYN1, NAGA, NAGK, NAP1L4, NARS1, NASP, NAT10, NAT8, NBR1, NCALD, NCAPD3,
NCAPG, NCAPH, NCBP1, NCBP3, NCEH1, NCKAP5L, NCOA4, NDRG2, NDRG4, NDUFA10, NDUFA9, NDUFAF7, NDUFS1, NDUFS2, NEDD9, NEFL, NEFM, NEIL1, NEK9, NEO1, NEURL4, NEUROD1, NEUROD2, NFE2L1, NFIB,
NFKB1, NFRKB, NHERF1, NLE1, NLRP2, NNT, NOC3L, NOL11, NOL6, NOLC1, NOM1, NOMO1, NOMO2, NOMO3, NONO, NOP14, NOP2, NOP9, NOPCHAP1, NOSIP, NOTCH3, NOX1, NPC1, NPEPPS, NPNT,
NPPC, NR4A2, NRCAM, NRDC, NSDHL, NSFL1C, NSUN2, NSUN5, NSUN7, NT5DC3, NTS, NUB1, NUCB1, NUDCD1, NUDT11, NUDT12, NUDT17, NUFIP1, NUMA1, NUP107, NUP160, NUP62, NUP85, NUP88, NUP93,
NUP98, NXF1, OAS1, OAS3, OAT, OBI1, OGA, OGFOD1, OR51E1, OS9, OSBP, OTUD5, OXA1L, OXSR1, OXTR, P4HA2, P4HB, PA2G4, PAF1, PAICS, PALLD, PALS1, PANK4, PAQR7, PARP1,
PARP14, PARP4, PARP9, PBXIP1, PCDH17, PCDHA12, PCDHAC2, PCDHGA10, PCNA, PCYOX1, PDCD11, PDCD4, PDCD6IP, PDCD7, PDE12, PDE4DIP, PDHA1, PDIA3, PDIA4, PDIA6, PDK3, PDK4, PDPR, PDXDC1, PDZD7,
PEBP1, PEG10, PELO, PELP1, PERP, PES1, PEX16, PEX6, PFKM, PFKP, PGK1, PGM2, PGM2L1, PHACTR1, PHGDH, PHLDA3, PHLDB3, PHRF1, PHYH, PI4KB, PIAS1, PIAS4, PICALM, PIGG, PIGO,
PITRM1, PJA1, PKM, PLA2G4A, PLAA, PLBD2, PLCB3, PLCD3, PLCG1, PLCL2, PLD3, PLD4, PLEKHA3, PLEKHG3, PLIN2, PLK2, PLOD3, PLRG1, PLS1, PLTP, PLXNA1, PLXNB1, PLXNB2, PML, PMPCB,
PNMA2, PNPLA2, PNPO, PNPT1, PNRC1, POC1B-GALNT4, POGLUT1, POLA2, POLDIP2, POLGARF, POLH, POLR1A, POLR1E, POLR1G, POLR2A, POLR2B, POLR3A, POLR3C, POLR3D, POM121, POM121C, POTEF, POU3F3, PPFIA1, PPFIBP1,
PPIC, PPIL2, PPM1D, PPM1G, PPME1, PPP1R3G, PPP2R1A, PPP2R1B, PPP2R2A, PPP5C, PPP6R1, PPRC1, PRAME, PRC1, PREPL, PRKAR1A, PRKAR2A, PRKCSH, PRKD2, PRMT1, PRMT2IP, PRMT5, PRMT7, PRNP, PROCR,
PROSER2, PRPF19, PRPF40A, PRPF6, PRPF8, PRR12, PSAPL1, PSG2, PSMA4, PSMC1, PSMC2, PSMC3, PSMC4, PSMD1, PSMD2, PSME1, PSME2, PSME4, PSPC1, PTCD3, PTGDR2, PTGS2, PTPN14, PTPRE, PTPRF,
PUM1, PUM3, PUSL1, PYDC1, PYGB, PYROXD1, QPRT, QTRT2, RAB11A, RABGEF1, RAD21, RAD54L, RALGAPB, RANGAP1, RAPGEF3, RARS1, RBBP4, RBBP5, RBBP7, RBM12, RBM14-RBM4, RBM22, RBM25, RBM26, RBM27,
RBM28, RBM33, RBM42, RBM47, RBP4, RC3H1, RCBTB2, RDH10, RDH11, RDX, REC8, REST, RETSAT, REXO2, RHOBTB2, RHOF, RHPN2, RIMBP3B, RIMKLB, RIN1, RINT1, RIOK2, RIOK3, RIPK1, RLIM,
RNASE7, RNASEL, RNF103, RNF111, RNF123, RNF128, RNF149, RNF19B, RNF20, RNF40, RNMT, RNPEP, RPAIN, RPL4, RPN1, RPN2, RPS6KA1, RRM1, RRM2, RRM2B, RRN3, RRP12, RRP1B, RRP8, RSL1D1,
RTCB, RTL5, RTRAF, SACK1H, SAFB, SAFB2, SAMD11, SAMD9, SAMHD1, SAP18, SARM1, SARS1, SART1, SART3, SBK1, SCAF1, SCAF4, SCEL, SCO1, SCRIB, SCYL3, SDC1, SDE2, SDHA, SEC14L2,
SEC14L3, SEC16A, SEC23B, SEC23IP, SEC24B, SEC31A, SEC61A1, SECISBP2L, SELENOI, SEMA3B, SERINC1, SERINC3, SERPINH1, SERTAD1, SESN1, SESN2, SESN3, SETD6, SEZ6L2, SF1, SF3A1, SF3A3, SF3B1, SF3B2, SF3B3,
SFPQ, SFRP4, SFSWAP, SFTPA2, SH2D4A, SHCBP1, SHMT1, SHMT2, SHPK, SHROOM3, SIDT1, SIRPA, SIRT1, SIX1, SKIC8, SLC12A4, SLC1A5, SLC25A12, SLC25A13, SLC25A24, SLC25A3, SLC27A2, SLC27A4, SLC28A2, SLC2A1,
SLC2A3, SLC30A1, SLC30A10, SLC30A6, SLC36A2, SLC37A4, SLC39A14, SLC39A5, SLC3A2, SLC46A1, SLC4A11, SLC4A1AP, SLC52A1, SLC5A3, SLC5A6, SLC6A8, SLC7A2, SLFN13, SLFN5, SLITRK4, SLITRK5, SLU7, SMARCA1, SMARCA5, SMARCC2,
SMC1A, SMCR8, SMG8, SMG9, SMIM29, SMTN, SMU1, SMURF1, SNIP1, SNRNP200, SNRNP70, SNW1, SNX1, SNX18, SNX2, SNX22, SNX33, SOAT2, SON, SORT1, SOX11, SP100, SPAG5, SPART, SPICE1,
SPINT1, SPNS2, SPPL2B, SPTY2D1, SQLE, SQSTM1, SRGAP2B, SRP54, SRP68, SRPK2, SRPK3, SRPRA, SRPX2, SRRM1, SRRM2, SRRT, SRSF6, SSB, SSRP1, ST13, STAG2, STAM, STAMBP, STAT1, STAT3,
STAU1, STIP1, STMND1, STOM, STRIP1, STT3A, STT3B, SUCLG1, SUGP1, SULF2, SULT1A3, SUPT16H, SUPT5H, SUPT6H, SUPT7L, SUPV3L1, SUSD2, SUSD6, SWAP70, SYMPK, SYNC, SYNCRIP, SYNRG, SYPL1, SYVN1,
TAC3, TAC4, TACC3, TACR1, TAF10, TAF6, TAGLN, TAOK2, TARS1, TARS2, TAX1BP1, TBL2, TBL3, TBX3, TC2N, TCAF1, TCN2, TCOF1, TCP11L1, TDG, TENT5A, TERF2IP, TES, TFCP2, TFEC,
TFIP11, TFRC, TGFBI, TGFBR1, TGFBRAP1, TGM2, TGOLN2, THG1L, THOC1, THOP1, THRAP3, THUMPD2, TIGAR, TIMELESS, TIMM50, TINCR, TJP1, TKFC, TKT, TLE3, TLN1, TLR2, TM4SF20, TM4SF4, TM7SF2,
TM9SF2, TM9SF4, TMBIM6, TMED9, TMEM102, TMEM161A, TMEM43, TMEM47, TMEM87B, TMOD3, TNFAIP1, TNFRSF10A, TNKS2, TNPO1, TNPO2, TNPO3, TNRC18, TOMM70, TOP1, TOP3A, TOPORS, TOX4, TP53, TP53BP1, TP53I3,
TP53INP1, TPM2, TPX2, TRAF4, TRAM1, TRANK1, TRAP1, TREH, TRIM13, TRIM21, TRIM25, TRIM26, TRIM28, TRIM3, TRIM31, TRIM32, TRIM4, TRIM5, TRIM56, TRIM6-TRIM34, TRIM8, TRIP12, TRIP6, TRMT10C, TRMT1L,
TRMT5, TRMT6, TSC22D2, TSEN34, TSLIG3A, TSLIG3B, TSPAN33, TSPAN6, TSPYL1, TSPYL2, TSR1, TTF2, TTI2, TUBA4A, TUBAL3, TUBB, TUBB2A, TUBB6, TUBGCP2, TUBGCP5, TUFM, TUFT1, TYSND1, U2AF2, UBA1,
UBA2, UBA6, UBAP2L, UBC, UBE4A, UBL4A, UBN1, UBN2, UBQLN2, UBTF, UGDH, UGP2, ULBP2, UMPS, UNC45A, UPF1, UQCRC1, UQCRC2, UQCRFS1, URB2, URGCP, USH1C, USP11, USP14, USP15,
USP33, USP36, USP4, USP47, USP7, USP9X, UTP14A, UTP14C, UTP15, UTP25, UTP3, UTP6, VAMP1, VASN, VCAN, VCF1, VCP, VCPIP1, VDAC2, VDAC3, VIL1, VIM, VPS16, VPS33A, VPS35,
VPS35L, VPS4B, VSIR, VTN, WASF2, WASHC2A, WASHC2C, WBP11, WDR1, WDR3, WDR36, WDR43, WDR48, WDR75, WDR81, WFS1, WHAMM, WTAP, XAB2, XPC, XRCC1, XRCC5, XRN2, XYLB, YARS2,
YBX3, YLPM1, YME1L1, YTHDC1, YTHDF2, YTHDF3, ZACN, ZBTB17, ZBTB40, ZC3H14, ZC3H18, ZC3H4, ZC3H7A, ZFP36L2, ZFR, ZFYVE1, ZKSCAN1, ZMAT3, ZMPSTE24, ZMYM2, ZNF106, ZNF121, ZNF207, ZNF219, ZNF22,
ZNF260, ZNF280A, ZNF281, ZNF302, ZNF324, ZNF326, ZNF337, ZNF462, ZNF485, ZNF503, ZNF512, ZNF526, ZNF579, ZNF592, ZNF622, ZNF629, ZNF687, ZNF746, ZNF777, ZNF786, ZNFX1, ZPR1

Down-regulated or lower (778):
TRIM2, SMDT1, DUT, IL11, NCKAP5, NUCKS1, C6orf120, TIMM13, PBX3, SULT1B1, DNPEP, BASP1, RAP1GAP2, PRR11, UFM1, DYNC2H1, MSANTD3, DRC9, RBM8A, HS6ST2, PMEPA1, SLC16A14, POPDC3, TOP6BL, MARCHF6,
ACOT13, ERGIC2, PDE1C, STC2, TOMM22, CKS1B, PIF1, CCNYL1, TTC19, SKA2, ZNF665, SLC12A8, NUTF2, PTPN22, APBB2, ARB2A, MPV17L, TTL, TBC1D5, TSEN15, SCNN1A, FAM89A, PRKCE, CERK, LYRM7,
RPL26, AK9, SCAI, KANK4, AGAP6, IRS1, CENPS-CORT, TINAGL1, YIPF4, DENND1B, PTGES, TCF19, SNU13, CHST15, DOCK1, UPP1, CENPF, CENPE, AP4S1, KLB, UMAD1, EML6, SOX21, NPAS2, OR7G2,
ENOX2, SLITRK2, HSBP1, LGALS1, ATG10, DHRSX, LASP1NB, GATD1, TMEM218, UBA52, ASPH, ARHGEF4, SMAD6, FOXN3, RPL21, LMBR1L, CHML, ZNF300, NBDY, TIAM1, NBPF15, TIMM9, NEK6, ANKH, SLC16A3,
CFAP251, SLC39A11, ATXN1, BIRC3, CENATAC, KIRREL1, CCDC88A, HMGA1, GTF2IRD2B, RSPO3, TRPM4, ASPM, SLC2A13, TSC22D3, CENPH, SCD5, EHBP1, EFCAB11, DUSP28, GINS2, HPGD, GPR85, PTMA, RPL39, SERF1A,
NBEA, GOLGA8A, ZNF722, URM1, RPL23, DCN, KIAA0930, SRGAP2, ZNF708, AP1M1, SLC35A3, KLF7, PKIB, TMEM191C, RPS26, LGR4, UGT1A10, TSPO, PIGB, OMD, ID4, FAM204A, NSRP1, RPL35, SREK1IP1,
COMMD10, PTPRG, UBE2K, CCNI2, HMGN2, RPL35A, RPS2, MAGI3, MPHOSPH9, RPS21, OR2A5, THOC2, PLCE1, RPLP1, KLK10, TNS4, IER3, RPL18A, GOLGA6L9, FJX1, CR1, C6orf132, PSD3, TNFRSF9, LYRM4,
PDE3B, HYDIN, POLR1D, UGT1A9, FTH1, STRIT1, RPS29, RASGRP3, USP9Y, LOXL2, ACYP2, LGSN, H2AC6, ADM2, SNRPE, SCG2, IGF2, DYM, SLC39A4, NICN1, COL7A1, RSAD2, DSTN, NNMT, LEPROT,
ZSCAN5A, FAM186A, AK1, ATG12, NALCN, DTD1, ANKRD36, VMP1, PCLAF, PDE7B, KIF3B, ZNG1F, RPL22, CCDC144A, CEP112, ANKRD36B, UGT1A1, MACC1, ASAP1, GLP2R, RPS20, ZFP36L1, CHURC1, SCLT1, RGS17,
FAM20B, LAMC2, ZNF146, LARGE1, HMX3, CNRIP1, CAB39L, PREX1, SEC61G, MEGF9, ATM, RNF32, SLC35F3, RPS23, RPS14, RUMY1, LBHD1, GOLGA4, AIDA, MTFP1, AGAP9, PTP4A1, ARHGAP26, TCTA, ARID3A,
ZNF33A, OPN3, SERHL2, CHST11, COMMD1, ADGRG1, LRBA, GOLGB1, PPP2R2C, H4C15, SPX, CMIP, NKX6-2, GOLGA8B, MOK, AKAP7, PDGFD, EIF1, TMEM107, GALNT9, RPL12, TBL1X, CFH, MIXL1, RPL36,
ATF4, DOCK4, BIRC5, HDGFL3, ANK2, TEAD1, NDUFAF2, IL1R1, RPS8, COX20, CHN1, SNX24, TMEM183A, RPSA2, EVA1C, IBA57, KHDC1, LPAR1, ZRANB3, MANEA, RPS4Y1, TPT1, NUDT3, NDUFA6, MAPKAP1,
GNG4, CNOT9, RPL39L, ZNF559, GDE1, ZNF320, S100A4, CMTM3, MDM4, SLC7A5, ERGIC1, ANKRD49, CEP290, JTB, P2RY6, CAMK2A, CFDP1, RNF39, TXN2, TMEM14B, COX7A2, TUG1, EREG, SHB, MUC5B,
RGS16, VTI1A, SALL4, NACA, PRELID2, CYP39A1, IQCK, F2RL1, GOLGA6L22, ZNF100, TRIM59, COX17, ROBO1, CAMK1, DESI2, IFT80, TMSB4X, SIL1, DPH3, NRXN3, RO60, DOCK10, RPL9, KCNJ6, MSRB3,
TENM3, CYP27C1, C8orf33, PKIG, ZNF704, KIF16B, INMT, DIO2, STK39, MPL, STXBP4, GRB10, SCFD2, PANX2, PDE10A, DTD2, ETFRF1, NIBAN1, SMN1, CMSS1, CCDC88B, TGFB1, KAZN, CATSPERG, FYB1,
DEK, BMERB1, MRPS21, WWC3, MNAT1, GLIS3, LRRC75A, SEC22C, HID1, LRRC4C, PFDN4, H3-3B, PARVB, FEM1C, LRRC51, C11orf58, UQCR10, TPD52, ZNF442, PKD2L2, LPP, ARLN, TBC1D22A, FBXW10B, RPL7A,
CCDC66, INHBB, PITPNC1, BCAT1, SPIRE1, COL4A2, CREG2, R3HDM1, CDK5RAP2, SSBP2, PPP1R15B, SH3KBP1, FAM227A, PTPRS, EMB, C5AR1, NT5E, PPP1R14B, PLCB4, VCF2, RPS12, USP21, LIMA1, OR4D1, SULT1C4,
CCNY, GPHN, CHLSN, RPL37A, TAF2, MPST, RNASEK, ACER3, ZNF568, MAB21L3, THEM4, GDPD1, MSI2, SELENOH, ZDHHC14, POLR2F, RBMS1, TDRD1, RPH3A, SUPT3H, CFAP44, GSDMB, FUT8, CHCHD5, IL20RB,
AHI1, DTWD2, FCMR, KAT6A, ITPR2, RGPD8, PLIN5, QTMAN, NHS, FKTN, COL12A1, ALDH1L1, LAMC3, CABP4, RANBP1, RPL31, ZZZ3, MCTS1, SRGAP1, ABCG8, ZNF843, SAPCD2, CCDC18, NAV1, TIMM8B,
COA4, AZIN2, NPM1, TWIST1, XXYLT1, FGF12, FAXDC2, CDKN3, TIMM10, GOLGA7, VKORC1L1, TULP4, ARSJ, BABAM2, RORA, CIB2, FKBP5, GULP1, RPS6KA5, AK5, SBF2, ZNF438, RPL27A, CYB5R5, RALGPS1,
VEGFA, TAF1D, STMP1, ZNF761, GON7, ACP5, ADAMTS17, CHCHD10, LPCAT1, BACH2, GPR160, IL1RAPL1, ZCRB1, GNG12, RPL41, CBX3, MS4A10, RPS18, IDS, MKKS, MLLT11, COTL1, CES4A, PCDHB16, OAZ1,
TLN2, RPL38, SUMO2, AREG, CYSLTR1, NFILZ, CA8, PLAU, C2orf68, CSKMT, TTLL3, KCNQ5, KRT81, RSRC1, ZNF136, COXFA4L3, ESAM, IZUMO1, SHANK2, CSTA, DGKG, MCTP1, MCF2L2, OR10H1, LITAF,
TMEM236, RPS10-NUDT3, PNPLA4, PSMG4, CGAS, TSLIG1, WDFY2, BEND6, MMAB, TMC5, IRX2, UGT1A6, CCDC59, CSGALNACT1, ITPRIPL1, CCDC91, SCMH1, UBE2E2, SPHK1, RBX1, ZNF284, CDC42BPA, PCBD2, CNTRL, FAM120AOS,
PBX1, C1orf21, PLOD2, EPB41L2, R3HDM2, RPS24, SLC30A7, LRP8, SERAC1, RPL17-C18orf32, PTGIS, ENPP1, UNC5D, LGALS12, ITGB3BP, TCF7L1, GALNT18, JPT1, COX6C, MAML3, RPL23A, UBE2V2, DST, RPS15A, NMNAT3,
TINAG, SPNS1, PLEKHA5, CALB2, PIK3IP1, ELOC, SVBP, EPHA7, CEP128, ARL4A, TMEM167A, ZBTB7C, SMIM11, AHRR, CTIF, ATG5, VSNL1, MRPS10, UPK1B, SIPA1L1, HINT3, RPL36AL, TMEM258, CCDC146, RPL29,
TBCA, SLC11A1, RUMY4, FBXW10, DDA1, MUC5AC, RBIS, GINM1, DCBLD2, TMEM150C, RAB31, IKZF4, MGAT5, SOBP, SCO2, AP1S3, TMEM239, SYNPO2, SLCO1B3, COL27A1, LIX1L, EIF1AY, LY6K, GPC6, NUPR1,
ARID1B, SIGLEC10, TRAF3, ANKRD11, LHX1, UBE2D3, CIMAP1B, PDE4D, PAQR5, AKT3, SPIDR, NPIPB3, PTGS1, GABPB2, KCNMA1, CCDC24, MIPOL1, ASF1A, STK32B, PRKCA, AIG1, SERF2, ZNF493, AGAP1, MVB12B,
IDNK, CASP8AP2, TOMM7, SLC7A11, NPIPB7, BRK1, ST3GAL5, TRNP1, LMX1B, KIF26A, OARD1, TAFA5, RNF43, NLGN4Y, CHRAC1, S100A10, ZNF790, ANAPC16, PIGBOS1, IL31RA, KIAA1549L, RPS15, SMYD3, REX1BD, CPLX2,
PARD3, RPL37, AARD, EXT1, DRC8, CREM, PTP4A2, DDTL, KATNBL1, ARL4C, ANKRD44, PDSS2, CLSTN3, EPHB2, GALNT10, LRRIQ1, NAV2, RBFOX3, COA6, ATP6V1G1, SRRD, HDAC4, RPL10A, ESCO1, ATP6V1E2,
NBPF19, NDUFA1, NPIPB5, GARIN1A, EGLN1, SUB1, ERC1, C6orf62, GRB14, CLMP, FMN2, NEBL, ISCA1, SFRP1, CEP63, SNRPD2, CNTLN, GCNT4, NUBPL, POLE3, RPL30, SLC16A6, PLCB1, SRXN1, NEK11,
C19orf53, FAM13B, ABCB11, PITPNA, LIMCH1, TRIM61, RAB10, EEF1E1, RPL22L1, UTRN, TMEM14C, TF, BMAL2, ZFPM2, BCAS3, ANKRD13D, LYRM2, SEC61B, FTO, TMTC2, ENSA, TTC3, SPA17, GALNT15, LDB3,
DAPK2, CWC27, TVP23C-CDRT4
